Organism: Mus musculus
Source: Enrichr library RummaGEO DrugPerturbations 2025
Set type: genes differentially expressed after treatment with a drug or compound
Resource: https://rummageo.com/

Up-regulated or higher (1293):
Aars1, Abi3, Abr, Abracl, Abtb2, Ackr1, Acod1, Acp2, Acp5, Actb, Adam15, Adam8, Adap1, Adar, Adgre1, Adgrg3, Adig, Adm, Adora2a, Adora2b, Adora3, Adprh, Aen, Agr2, Aif1,
Aim2, Aimp2, Ak2, Ak6, Aldh1b1, Aldoa, Alg3, Alg5, Alg8, Alox5ap, Alpk2, Alpl, Amdhd2, Amer2, Ampd3, Angptl4, Ankrd22, Ankrd49, Anp32b, Anxa2, Aoah, Ap1s1, Ap2s1, Apbb1ip, Apex1,
Apobec1, APOBEC3H, Apobr, Apoc2, Apod, Apol6, Aprt, Aqp3, Arg2, Arhgap30, Arhgap9, Arhgdia, Arhgdib, Arid3a, Arl11, Arl5c, Arpc1b, Arpc2, Arpc3, Arpc4, Arpc5, Arrb2, Arrdc4, Arsi, Dok1,
Asdurf, Asns, Asprv1, Ass1, Atox1, Atp5f1b, Atp5mc1, Atp5me, Atp5mg, Atp5mj, Atp5mk, Atp5pb, Atp5pd, Atp5po, Atp6v0b, Atp6v0c, Atp6v0d1, Atp6v0d2, Atp6v0e, Atp6v1c1, Atp6v1e1, Atp6v1f, Atp6v1g1, Atp8b4, Aurkaip1,
B2m, B4galnt1, B4galt6, Bak1, Banf1, Basp1, Batf, Batf2, Batf3, Bbln, Bcl2l1, Bcl2l15, Bcl3, Bean1, Bid, Bin3, Blacat1, Blvra, Blvrb, BOLA2B, Bop1, Bst1, Bst2, Btbd16, Bysl,
C1qa, C1qb, C1qbp, C1qc, C1rl, C3ar1, C5ar1, Ca13, Ca4, Calca, Calhm6, Calm1, Calr, Capg, Capns2, Capzb, Card19, Card9, Cars1, Cbln1, Ccdc22, Ccdc71l, Ccdc86, Ccdc88b, Ccl17,
Ccl19, Ccl2, Ccl20, Ccl22, Ccl5, Ccr1, Ccr2, Ccrl2, Cct3, Cct8, Cd101, Cd14, Cd244a, Cd274, Cd300a, Cd300lf, Cd302, Cd33, Cd44, Cd48, Cd52, Cd53, Cd5l, Cd63, Cd68,
Cd80, Cd84, Cd86, Cd8a, Cdc34, Cdc42ep2, Cdk2ap2, Cdkn1a, Ceacam18, Ceacam19, Cebpb, Cebpe, Cenpx, Cep85, Cfb, Cfl1, Cflar, Cfp, Ch25h, Chac1, Chchd1, Chd7, Chi3l1, Chl1, Chmp2a,
Chmp4b, Ciao2a, Ciapin1, Ckap4, Cks1b, Clcn7, Cldn2, Clec12a, Clec4d, Clec4e, Clec5a, Clec7a, Clic1, Clmp, Clta, Clu, Cndp2, Cngb3, Col22a1, Commd1, Comtd1, Cope, Cops6, Cops9, Coro1a,
Coro1b, Coro2a, Cotl1, Cox5a, Cox5b, Cox6a1, Cox6b1, Cox7a2, Cox7b, Cp, Cpne2, Creb3l1, Creb5, Creld2, Crlf2, Cry1, Csf1, Csf1r, Csf2, Csf2rb, Csf3, Csf3r, Cst7, Cstb, Ctps1,
Ctsa, Ctsb, Ctsd, Ctsh, Ctsk, Ctss, Ctsz, Cxcl13, Cxcl16, Cxcl17, Cxcl9, Cxcr2, Cxcr4, Cyba, Cybb, Cyc1, Cyp7b1, Cyrib, Cyth4, Dab2, Dapp1, Daxx, Dbi, Dbn1, Dbnl,
Dcaf13, Dctd, Dctpp1, Ddx28, Ddx39a, Ddx41, Denr, Depp1, Dera, Derl2, Dgat2, Hrh2, Dhx58, Dio2, Dnajb11, Dnajc15, Dnajc2, Dnase1l3, Dnpep, Dok2, Dok3, Dpagt1, Dpep2, Dph5, Dpp3,
Dtx3l, Dusp16, Dusp2, Dusp5, DYNLT2, Ebi3, Ebna1bp2, Ecscr, Edem1, Edem2, Edf1, Edn1, Efhd2, Egln3, Ehbp1l1, Ehd1, Eif2s1, Eif2s2, Eif3i, Eif4a1, Eif4e2, Eif4ebp1, Eif5a, Eif6, Elf4,
Elob, Emilin1, Emilin2, Emp3, Enc1, Enthd1, Epsti1, Erh, Erp29, Esd, Esrra, Etv6, Evi2a, Evi2b, F10, F13a1, F7, Fabp4, Fabp5, Fam107a, Fam111a, Fam20c, Farsa, Farsb, Fas,
Fbl, Fbxl5, Fcamr, Fcer1g, Fcf1, FCGR1A, Fcrlb, Fdx2, Fen1, Fermt3, Fes, Ffar2, Fgd3, Fgl1, Fgr, Fkbp11, Fkbp2, Fkbp5, Flot1, Fmnl1, Fndc4, Fpr1, Fpr2, Frrs1, Fscn1,
Fst, Fth1, FTL, Ftsj3, Furin, Fxyd5, Fyb1, G6pdx, Gabarap, Gale, Gapdh, Gapt, Gars1, Gas2l3, Gatm, Gba1, Gch1, Gcnt1, Rgs16, Gdf3, Get3, Gfer, Gfi1b, Gfus, Ggct,
Gins1, Gla, Glipr2, Glrx, Glrx3, Gmfg, Gmip, Gmppb, Gmpr2, Gna15, Gnai2, Gngt2, Gnpda1, Gpnmb, Gpr176, Gpr31, Gpr33, Gpr35, Gpr65, Gpr84, Gpsm3, Gpx1, Gpx2, Grb2, Grina,
Grk2, Grn, Grpel1, Grwd1, Gsdmd, Gstt4, Gtf2f1, Gtf2f2, Gtf3c6, Guca1a, Gusb, Gsr, Gzma, Gzmb, H13, Hars1, Hat1, Havcr2, Hax1, Hcar2, Hck, Hcls1, Hcrtr1, Hcst, Hdc,
Herc6, Hif3a, Hilpda, Hint1, Hk2, Hk3, Hmbs, Hmga1, Hmgn2, Hmmr, Hmox1, Hp, Hpx, Hsd11b2, Hspb7, Htr7, Htra2, Icam1, Idnk, IFI27L2, Ifi30, Ifi35, Ifnar2, Ifng, Ifngr2,
Igf2bp1, Igsf6, Igsf8, Ikbke, Il10, Il10ra, Il10rb, Il12a, Il12rb1, Il13ra2, Il15ra, Il17a, Il17ra, Il18bp, Il18rap, Il1a, Il1b, Il1r2, Il1rn, Il20rb, Il23a, Il27, Il2ra, Il2rb, Il2rg,
Il36g, Il4ra, Inf2, Inhba, Inpp5d, Irak2, Irak3, Irf5, Irf7, Irf8, Isg15, Isg20, Isyna1, Itga5, Itgal, Itgam, Itgax, Itgb2, Itln1, Jak3, Jaml, Jdp2, Jpt1, Kars1, Kcnab2,
Kcnn4, Mpp1, Klhdc4, Klhl6, Klk10, Klrk1, Kmt5a, Lacc1, Lamtor1, Lamtor4, Laptm5, Lcn2, Lcp2, Ldha, Lfng, Lgals1, Lgals3, Lgals3bp, Lgals9, Lgmn, Lif, Lin28a, Litaf, Llph, Lmnb1,
Lpcat2, Lpl, Lpxn, Lrch4, Lrg1, Lrmda, Lrp8, Lrrc25, Lrrc59, Lsm2, Lsm3, Lsm7, Lst1, Lta, Ltb4r1, Ltbr, Ly6e, Ly9, Ly96, Lyar, Lyn, Lyset, Lyve1, M6pr, Mab21l3,
Mad2l2, Madcam1, Mafb, Majin, Malt1, Manf, Map3k15, Map3k6, Gckr, Mapkapk2, Mapkapk3, Marchf1, Marcksl1, Marco, Mcemp1, Mcm5, Mcoln2, Mcts1, Mcub, Mdh2, Mea1, Med11, Mefv, Metrnl, Mfsd12,
Mgam, Micos13, Mif, Milr1, Mki67, Mlkl, Mmp14, Mmp25, Mmp8, Mmp9, Mogs, Morc1, Mov10, Mreg, Mrpl12, Mrpl15, Mrpl16, Mrpl17, Mrpl18, Mrpl20, Mrpl23, Mrpl33, Mrpl35, Mrpl38, Mrpl41,
Mrpl45, Mrpl47, Mrpl51, Mrpl52, Mrpl54, Mrpl57, Mrps12, Mrps18b, Mrps18c, Mrps28, Mrto4, Ms4a7, Ms4a8a, Msr1, Msrb1, Psap, Mthfd2, Mtmr14, Mtnr1b, Muc5b, Mvb12a, Mvd, Mvp, Mx1, Mxd1,
Mybbp1a, Mydgf, Mymk, Nmi, Myo1f, Myo1g, N4bp1, Nadk, Nampt, Nans, Ncbp2as2, Ncf1, Ncf2, Ncf4, Nckap1l, Ncln, Ncr1, Ndufa11, Ndufa5, Ndufa9, Ndufb6, Ndufb8, Ndufs4, Ndufs6, Ndufv2,
Necap2, Nek6, Neurl1a, Neurl3, Nfam1, Nfe2, Nfil3, Nfkb2, Nfkbia, Nfkbib, Nfkbid, Nfkbie, Nfu1, Nherf1, Nhp2, Nifk, Ninj1, Nkg7, Nkx3-1, Nlrc5, Nlrp12, Nlrp1a, Nlrp3, Nme6, Nmt1,
Noc2l, Noc4l, Nod1, Nod2, Nol12, Nop16, Nop2, Nos2, Noxo1, Nr1h3, Nrros, Nsfl1c, Nsun2, Ntng2, Nts, Nuak2, Nubp1, Nubp2, Nucb2, Nucleolin, Nudt5, Nufip1, Oas3, Ogfr, Ogfrl1,
Olr1, Orai2, Orm1, Ormdl2, Osm, Ostf1, Ostn, Otulinl, P2ry13, P2ry2, P2ry6, P4hb, Pa2g4, Pals2, Parl, Parp10, Parp12, Parp14, Parp3, Parp9, Parvg, Pbdc1, Pclaf, Pdcd1, Pdcd1lg2,
Pdcd5, Pdia6, Pdlim7, Pdpn, Peds1, Pes1, Pet100, Pf4, Pfdn1, Pfdn6, Pfkl, Pfn1, Pgam1, Pgd, Pgk1, Pglyrp1, Pglyrp2, Phb1, Phb2, Phgdh, Pigq, Pigr, Pigx, Pik3ap1, Pik3cd,
Pik3cg, Pik3r5, Pik3r6, Pilra, Pim1, Pin4, Pitpna, Pkm, Pla1a, Pla2g7, Plac8, Plagl2, Plau, Plaur, Plbd1, Plcg2, Pld4, Plek, Plekho2, Plgrkt, Plin2, Plod3, Pmaip1, Pnp, Polr1e,
Polr2h, Pomp, Pop7, Pou2f2, Ppa1, Ppia, Ppib, Ppih, Ppm1n, Ppp1ca, Ppp1r11, Ppp1r14b, Ppp1r18, Ppp1r3d, Pram1, Prdx5, Preb, Prelid1, Prelid3b, Prg4, Prkcd, Prmt1, Procr, Prok2, Prpf31,
Cap1, Psat1, Psd4, Psma1, Psma2, Psma3, Psma4, Psma5, Psma6, Psma7, Psmb1, Psmb10, Psmb2, Psmb3, Psmb4, Psmb5, Psmb6, Psmb7, Psmb8, Psmb9, Psmc1, Psmc2, Psmc3, Psmc4, Psmc5,
Psmd1, Psmd10, Psmd11, Psmd12, Psmd14, Psmd2, Psmd3, Psmd4, Psmd6, Psmd8, Psme1, Psme2, Psmg4, Pstpip1, Pstpip2, Ptafr, Ptcd2, Ptger2, Ptges, Pgf, Ptk2b, Ptpn1, Ptpn2, Ptpn6, Ptpn7,
Ptpre, Ptprj, Ptrh1, Ptx3, Pum3, Pus1, Pusl1, Pwp1, Pygl, Qsox1, Rab20, Rab29, Rab32, Rab44, Rab4b, Rab5c, Rab5if, Rab8a, Rac2, Rack1, Ralb, Ralgds, Ranbp1, Rap2b, Rars1,
Rasa4, Rasgrp4, Rasl10b, Rbm3, Rdh12, Relb, Relt, Resf1, Retnlb, Rexo2, Rffl, Rgs1, Rgs19, Rhbdf2, Rhoc, Rhog, Rhoh, Rilpl2, Rassf4, Rin3, Riok3, Ripk3, RNASE2, Rnaseh2b, RNASET2,
Rnd1, Rnf121, Rnf149, Rnf19b, Rnf213, Rnh1, Rnpep, Rpf2, Rpl11, Rpl12, Rpl13, Rpl13a, Rpl15, Rpl18, Rpl19, Rpl23, Rpl23a, Rpl24, Rpl26, Rpl29, Rpl32, Rpl34, Rpl35, Rpl36, Rpl36a, Rpl36al,
Rpl38, Rpl39, Rpl3l, Rpl41, Rpl6, Rpl7a, Rpl7l1, Rplp0, Rplp1, Rpn1, Rpp30, Rps15a, Rps18, Rps19bp1, Rps2, Rps24, Rps25, Rps26, Rps27a, Rps3, Rps6, Rps6ka4, Rps7, Rpsa, Rrbp1,
Rrp12, Rrp15, Rrp7a, Rrp9, Rsad2, Rtn4rl2, Rtp4, Runx3, Rwdd1, S100a10, S100a11, S100a13, S100a4, S100a6, S100a8, S100a9, Saa4, Samhd1, Samm50, Sap30, Scand1, Scart1, Scgb3a1, Scimp, Sdad1,
Sdc3, Sdf2l1, Sdhaf1, Sdhb, Sec11a, Sec11c, Sec61a1, Sec61b, Sele, Selenow, Selp, Selplg, Sem1, Sema4a, Sema4d, Sema7a, Sephs2, Sla, Septin9, Serbp1, Serpinb2, Spic, Sf3b6, Sfrp1, Sftpd,
Sgms2, Spp1, Sh2b2, Sh2d6, Sh3bgrl3, Sh3bp1, Sh3bp2, Shisa5, Shmt2, Siglec1, Siglecl1, Sirpa, Slamf7, Slamf8, Slamf9, Slc11a1, Slc13a2, Slc13a3, Slc15a3, Slc16a3, Slc16a6, Gda, Slc25a22, Slc25a37, Slc25a5,
Slc26a4, Slc2a1, Slc2a6, Slc31a2, Slc35b1, Slc36a3, Slc37a2, Slc38a7, Slc39a11, Slc39a14, Slc39a2, Slc39a7, Slc40a1, Slc49a3, Slc5a1, Slc61a1, Slc6a13, Slc7a11, Slc7a2, Slc7a8, Lat2, Slirp, Slpi, Smim33, Smox, Smpdl3b,
Smyd5, Snai1, Snrnp35, Snrpa, Snrpa1, Snrpd1, Snrpe, Snx10, Snx20, Soat2, Socs1, Sod2, Xdh, Spcs2, Spdl1, Sphk1, Spi1, Spink5, Sra1, Srgn, Srm, Srp19, Srp9, Ssbp4, Ssc4d,
Ssr2, Ssr4, Ssu72, St3gal1, Stap2, Stat1, Stat2, Steap1, Steap4, Sting1, Stoml2, Stx11, Sult1a1, Surf4, Syce2, Sycp2, Syk, Syngr2, Syt12, Syt8, Taf10, Tagap, Tal2, Taldo1, Tap1,
Tap2, Tapbp, Tapbpl, Tarm1, Tasl, Tbc1d10b, Tbc1d2, Tbcb, Tbkbp1, Tbl3, Tbrg1, Tbx21, Tbxas1, Tcf23, Tcirg1, Tcp11l1, Tes, Tfec, Tff2, Tgfb1, Tgfbi, Tgif1, Tgm1, Tgm2, Themis2,
Thop1, Thyn1, Tifa, Tifab, Tigit, Timm10, Timm13, Timm8a1, Timm8b, Timp1, Tinagl1, Tlr1, Tlr2, Tlr6, Tlr7, Tm6sf1, Tma16, Tma7, Tmbim4, Tmc5, Tmed9, Tmem106a, Tmem132a, Tmem140, Tmem160,
Tmem167, Tmem176a, Tmem176b, Tmem208, Tmem214, Tmem219, Tmem256, Tmem37, Tnf, Tnfaip2, Tnfaip3, Tnfaip8, Tnfaip8l2, Tnfrsf14, Tnfrsf1a, Tnfrsf1b, Tnfrsf4, Tnfrsf8, Tnfrsf9, Tnfsf13, Tnfsf14, Tnip1, Tnip3, Tomm40, Tomm5,
Tor1a, Tor3a, Lcp1, Tpd52, Tpi1, Tpm3, Traf1, Trafd1, Trappc1, Trappc14, Trem1, Trem2, Trex1, Trim21, Trim29, Trim47, Trir, Trmt61a, Trpm2, Trpv2, Tsc22d4, Tsku, Tspan4, Tspo, Ttc39c,
Tuba1b, Tuba1c, Tubb3, Tubb4a, Tubb6, Tufm, Tvp23a, Twf2, Txlnb, Txn1, Txndc9, Tyrobp, Uap1l1, Uba7, Ubash3b, Ubd, Ube2f, Ube2l3, Ube2l6, Ube2m, Ubtd1, Uchl3, Uck2, Ucp2, Ufc1,
Ufsp2, Uhrf1, Umps, Unc93b1, Upp1, Uqcc2, Uqcr11, Uqcrb, Uqcrq, Usp18, Uxt, Vamp8, Vars1, Vasp, Vav1, Vdac2, Vill, Vma22, Vnn1, Vsir, Vta1, Wars1, Was, Wdr1, Wdr12,
Wdr46, Wdr74, Xaf1, Xpnpep1, Yars1, Zbtb16, Zbtb7b, Zbtb8os, Zc3h12a, Zdhhc12, Zfp263, Zfp385a, Zmynd15, Znhit1, Znrf1, Zswim4

Down-regulated or lower (964):
Adcy8, Egflam, Col16a1, Pcnt, Epb41l4b, Gprasp2, Chst3, Foxp2, Ptgfr, Ogn, Ccdc88c, Lrrc26, Shank2, Chchd10, Arhgap28, Eps8l1, Tns2, Tmem8b, Clstn1, Ctnnal1, Usp11, Pdk2, Pou6f1, Wasf3, Adra1d,
Apln, Slc24a3, Fhl1, Npr2, Sgcg, Dnah11, Itih5, Fmo3, Pip5k1b, Tmem35a, Cmtm8, Foxf2, Ppfibp2, Map3k21, Hepacam, Pgm5, Mettl27, Ccpg1, Cbarp, Baiap3, Aplnr, Kcnk5, Zfp618, Wdr93, Akap7,
Irs2, Rnase4, Olfml2a, Ang, Mylk, Abat, Egr3, Apoa1, Epha1, Susd5, Mapk8ip1, Gfra1, Arhgap20, Cds1, Magix, Zmynd10, Notum, Rragd, Hexim1, Kcnq4, Gria1, Col27a1, Akap14, Pde5a, Gucy1a1,
Aox1, Igsf10, Nrg2, Snai2, Zdhhc1, Amph, Gdnf, Palld, Stbd1, Lurap1l, Rbpjl, Irs1, Zdhhc3, Tppp, Hmcn1, Enpep, Lrrc20, Nckap5, C1qtnf3, Krt18, Fosb, Pi16, Tpcn1, Inmt, Mapre3,
Pcsk6, Tsc22d1, Tnk2, Tspyl4, Cbr1, Mycbpap, Unc79, Gng4, Col6a6, Entrep1, Rora, Myom3, Dnaaf11, Bahcc1, Areg, Dipk1b, Elovl1, Ttc23l, Nexn, Igsf3, Vgll4, Rec8, Slc34a2, Plpp3, Cobl,
Myb, Gsn, Cimip2b, Aldh2, Robo1, Kif26b, Acss1, Epb41l5, Cyp1a1, Nox4, Dusp18, Unc5c, Fbln1, Xpc, Neo1, Dact3, Plxna3, Tnxb, Plxdc2, Srpx2, Fndc1, Ngb, Zfp2, Fam161a, Stim1,
Ly6g6d, Armh4, Gabra4, Cdc42bpg, Serpinf1, Shisa6, Rasl11a, Ppp1r1b, Mesp2, Csad, Ypel2, Mip, Ptprf, Raver2, Mmp11, Slc7a4, Slc38a4, Ankrd65, Pm20d1, Slc4a5, Lgi3, Adamts17, Phlda2, Iyd, Vpreb3,
Cyp19a1, Pitpnm3, Wnt2b, Tns1, Hydin, Slc25a23, Mturn, Nuak1, Pnliprp1, Zfp711, Tmem245, Npnt, Rtkn, KIAA1958, Smg6, Agmo, Ddo, Cd55, Phf13, Ago1, Lzts1, Fez1, Mxra7, Dgkb, Cox6b2, Lpcat1,
Lhb, Ank3, Upk3b, Cd99l2, Ralgps2, Kank4, Tmem150c, Kif13a, CYP2F1, St8sia2, Mfap5, Cfap91, Aplp2, Insig1, Sost, Pi4k2b, Syne2, Efcc1, Prkag2, Gask1a, Ypel1, Ccdc40, Slc23a2, Ablim3, Abcc9,
Hr, Pkd1, Glb1l2, Aoc3, Pdzd2, ZNF395, Dzip1, Bcl7a, Rarb, Ppl, Itga8, Stard9, Helz, Grb14, Iqcn, Tcp11l2, Hmgb3, Gpt, Scube2, Ptpru, Pclo, Ints6l, Sspn, Ncald, Tle2,
Slc16a7, Crym, Erbb3, Syn2, Gpsm2, Pltp, Antxr1, Hsd17b13, Acsf2, Cdh16, Txndc16, Kndc1, Tmprss2, Slc22a5, Mical2, Megf6, Mfsd2a, Mindy4, Npr3, Acsl3, Atp7b, Fmod, Prps2, Lmcd1, Mrc2,
Rtl9, Fzd2, Sgsm2, Mesp1, Ociad2, Ly6g6c, Adrb3, Reck, Oaz2, Pon1, Cacna1d, Tmem132d, Slc1a4, Pnpla5, Colgalt2, Col6a5, Bmp3, Drc1, Adamts20, Colec12, Megf10, Gask1b, Ephb6, Esyt3, Ripk4,
Gli2, S100g, Klhl23, Spry1, Elfn1, Hnf1b, Entpd5, Mtss1, Hlf, Etv5, LOC728392, Enpp5, Tom1l2, Tnfrsf19, Txnrd3, Gyg1, Scrn1, Slc1a3, Kcnf1, Dpp4, Rbp4, Errfi1, Atp1b2, Wdr6, Rgma,
Klf9, Nme9, Bex2, Jmy, Kcnb1, Fam222a, Dnai4, Col8a2, Plekhb1, Krt8, Septin4, Tmem121b, Sgpp2, Plekha6, Klf16, Baiap2l1, Ednra, Alb, Kcne2, Kifc2, Disp1, Maob, Tmeff2, Adcy2, Dnajb4,
Pgr, Lrat, Rasl12, Steap3, Arhgef19, Pgap1, Rab6b, Poglut3, Cyp27a1, Vipr2, Chrdl1, Tmem14a, Col14a1, Nipal1, Pax5, Sema4f, Mustn1, Etv1, Mfap3l, Ablim1, Spag17, Galnt15, Adamts10, Cfap161, Kcnj13,
Gstt1, St6galnac2, Smarca2, Colq, Ctxn1, Ppp1r14c, Igsf1, Fbln5, Atp6v1c2, Osbpl6, Lamc1, Ocln, Rps27a, Rtn4rl1, Dpysl2, Prkg1, Bace2, Fzr1, Bmp4, Lama2, Glcci1, Spef2, Cdh4, Kcnn2, Acvr2b,
Cfap74, Lamb1, Scn3b, Gja5, Proca1, Pde8b, Cckar, Aspa, C1qtnf7, Tincr, Dnai1, Hhip, Astn2, Fbxo32, Tmem119, Stmnd1, Ccdc120, Matn4, Sytl2, Ovol1, Prdm6, Jun, Magi2, Tmem233, Rnf122,
Tpd52l1, Dixdc1, Adamts8, Atosa, Nfix, Col12a1, Dnali1, Mvb12b, Arhgef39, Hepacam2, Zmat4, Slc22a23, Ak7, Nptxr, Dipk2a, Rph3al, Col15a1, Cdc25b, Avil, Adamts1, Timp2, Abhd14b, Art4, Ttc38, Rassf3,
Faah, Fzd7, Six4, Syde2, Gjb6, Slc29a1, Myo5c, Hc, Zswim5, Scara5, Nutf2, Gstk1, Pygm, Bach2, Wnt2, Shisal1, Plscr4, Plekha5, Prelp, Sertad4, Vit, Rab17, Tspan2, Il13, Mims2,
Kcnk2, Glt8d2, Tbc1d16, Hsf4, Tmem204, Camk2a, Shh, Gid4, Gpld1, Il17d, Cldn18, Tmem132c, Serpina6, Rad50, Evc2, Igfbp3, Trpm5, Bambi, Nrn1, Syt7, Slc13a4, Tril, HLA-DOB, Blk, Mat2a,
Cacna2d1, Sort1, Calcoco1, Pamr1, Sec14l5, Phex, Runx1t1, Nfib, Macf1, Gfra2, Garin4, Cntfr, Mylk2, Lama4, Selenop, Pipox, Rac3, Slc45a1, Sord, Esm1, Aldh4a1, Sh3d19, Atf3, Ndrg2, Epha2,
CYP21A2, Olfml1, Tmcc3, Map2k6, Efna1, Cbx7, Dpep1, Hacd3, Rgs7bp, Peg10, Gpsm1, Hmcn2, Flt3l, Map3k20, Prxl2c, ZNF23, Oxr1, Tuft1, Gpc3, Cdkl1, Adam33, Mef2c, Enpp3, Gpr155, Pink1,
Acss3, Rusc2, Egfl6, Zcchc14, Crocc, Ltbp4, C6, Dbp, Ftcd, Mtus2, Rcan1, Cacna1g, Slco2b1, Cldn8, Hs6st2, Espn, Epm2a, Ppp1r10, Smim41, Zfp652, Avpr1a, Fads1, Mccc2, Pde7b, Cplx2,
Smad9, Csrp1, Prom2, Tbcel, Ptpn3, Zfp704, Nr4a1, Plekhh2, Cxxc4, Abcc6, Crip2, Vtn, Chst8, Chad, Tubb4a, Fzd3, Dpyd, Clec3b, Gata5, Tex15, Fasn, Snx22, Nsun7, Angpt4, Oxct1,
Faim2, Cdkn1c, Kctd15, Thra, Adarb1, Calml3, Gprc5c, Ldhb, Myh7b, Rab36, Gprasp1, Angpt2, Ccdc141, Cpm, Gas1, Topors, Lrrc17, Zbtb10, Adh7, Chst2, Edn2, Cry2, Slc22a3, Scrn3, Slc7a10,
Twsg1, Itgbl1, Ccn1, Tktl1, Dmpk, Ttc28, Cdh22, Wnt7b, Sfrp2, Fhdc1, Sel1l3, Sema3b, Rdm1, Itprid1, Ttc9, Tbc1d30, Tspan18, Adam22, Camk2n1, Cyp2s1, Ccdc42, Bbs2, Tcf21, Gtf3c1, Stmn2,
Serpine2, Ptprd, Elapor1, Ppargc1a, Ros1, Tinag, Cd81, Zfta, Trabd2b, Plekhg5, Htra1, Bcan, Arc, Aass, Gdf10, Tln2, Angptl2, Fam178b, Atp6v1b1, Vldlr, Edn3, Sp5, Sftpc, Klf11, Slc44a3, Pgc,
D630045J12Rik, Man2a2, Elf5, Slc38a5, Pxylp1, Sec14l3, Sdc2, Nrep, Fos, Ivd, Cmya5, Frat2, Abcd3, Cacnb2, Tmem47, Penk, Fat4, Ptpdc1, Itih2, Tspoap1, Bank1, Ucn, Arhgef38, Rfx2, Perp,
Synm, Myh7, Acacb, Dusp10, Lgi4, Plch2, Ky, Cthrc1, Chd3, Cybrd1, Cc2d2a, Lepr, Gli1, Myo5b, Snx25, Cyp2e1, Mmp15, Igfbp6, Zfp185, Slc25a36, Coq8a, Lrp2, Clmn, Eppk1, Rftn2,
Calcoco2, Fam171a1, Lrp4, Hdac11, Zfr2, Dnah8, Fn3k, Evc, Mme, Boc, Cd207, Myo15b, Tfcp2l1, Naalad2, Zfp740, Kcna6, Rerg, Insyn1, Egr1, Rab27b, Ecm2, Fgfr3, Endou, Omd, Mamdc2,
Slc16a11, Cavin1, Lrp3, Rbms3, Fcrla, Radil, Mxra8, Tacc2, Ccdc3, Lpin1, Dnai3, Rem2, Acss2, Net1, Sesn3, Abi3bp, Gsg1l, Irx2, Tmem178, Vwa1, Slc25a25, Pla2r1, Dgke, Ptch1, Plekhd1,
Fgfr2, Ptprm, Podxl2, Bbof1, Slc10a5, Nbl1, Soat1, Vstm2b, Shisa2, Ldaf1, Grb7, Hes2, Fam13a, Lcmt2, Pdgfrl, Specc1l, Ecrg4, Wfdc1, Nr1d1, Bmp5, Gcc1, Thbs3, Dnah6, Tmem163, Btg2,
Kcna2, Fat3, Slc6a15, Mtus1, Fmo5, Fam110b, Atp2b2, Scn3a, Stard13, Cfap57, Wnt10b, Phf24, Mfap4, Edrf1, Efemp1, Lsamp, Mtcl1, Arhgef28, Lrrn3, Spata33, Rtn2, Fgfr4, Myh10, Krt23, Pik3c2b,
Rtn1, Nek11, Fancc, Jade1, Scn7a, Mtss2, Pank1, Bmp7, Mycbp2, Ggcx, Sec16b, Ago4, Pla2g1b, Echdc3, Gipc2, Sftpb, Ltbp3, Ntn4, Itpka, Tcp11, Lrrc23, Dync2li1, C1qtnf2, Nptx1, Trim62,
Cst8, Aldh5a1, Npw, Dpt, Npr1, Tmem220, Ctnnd2, Col4a6, Slc25a51, Kcns3, Cpa3, Camsap3, Adcyap1r1, Reps2, Fgf10, Atp2a3, Cped1, Susd4, Gdf5, Negr1, Scgb3a2, Foxq1, Pygo1, Krtap17-1, Fras1,
Daam2, Zfp462, Bex4, Ctsf, Pdk4, Dcdc2a, Apob, Fgf1, Lrrc74b, Axin2, Ppp1r9a, Cpq, Thsd4, Ppp1r13b, Islr, Zpld1, Rnf43, Sh3rf1, Col13a1, Ppm1l, Upk1b, Adi1, Ptprs, Prkg2, Wdr45,
Mid1ip1, Klhl38, Sgce, Limch1, Pir, Ppp4r4, Dner, Klhl21, Entpd2, Fbxo21, Jph2, Glp1r, Ephx1, Npas2, Gdf9, Arhgap44, Acoxl, Klhl13, Rap1gap, Syt17, Epha7, Srcin1, Lamc3, Prob1, Pcdh12,
Nav2, Izumo4, Cracdl, Cdc42ep1, Mpzl1, Tgfb3, Pcolce2, Ctxnd1, Ntn3, Lgr6, Robo2, P2rx6, Zdbf2, Col17a1, Kank2, Srpk3, Foxo4, Id4, Pkdrej, Gjc2, Mapt, Ackr4, Vsnl1, Cadm1, Mettl24,
Map3k13, Ramp1, Cr2, Nkx2-1, Csdc2, Tmem109, Wif1, Tceal3, Zbtb4, Kcnh2, Fam221a, Arvcf

Gene list: GSE109913 1 V 2 BLEOMYCIN MOUSE
Study: GSE109913
